Organism: Homo sapiens
Source: Harmonizome dataset Carcinogenome Chemical Perturbation Carcinogenicity Signatures
Set type: small molecule perturbation
Association: gene-small molecule perturbation associations by differential expression of gene following small molecule perturbation
Measurement: gene expression by L1000 assay

Increased expression (53):
E2F2 CLPX RPP38 MLLT11 PHKA1 INPP4B IKZF1 STIMATE SNAP25 MINDY1 LOC122526780 TESK1 SSBP2 MAPKAPK5 IKBKE GADD45A TIAM1 RRS1 CYCS GLI2 MAP7 MBOAT7 ZNF589 TXNL4B TRIM13
EPHA3 PTK2 KIF20A SFTPB PRDX4 HESX1 PHACTR2 RFX4 KCNJ6 IPCEF1 CDCA4 KCNN2 PPM1E MS4A2 PHEX KAT2B SYNC PTPN7 NLGN1 FICD UPF2 PNRC2 FRRS1L UIMC1 PGBD5
HEBP1 UBXN2B TNFRSF4

Decreased expression (27):
CASP7 OXA1L PCNA NGRN SLC35F2 FASTKD5 UGDH TARBP1 PKIG HEATR1 ST6GALNAC2 PRPF4 GLOD4 SUPV3L1 DDIT4 ATP6V0B GDF15 TENT2 RNF167 PSMD2 HIF1AN ERC2 CDS2 LSM5 VPS8
SNIP1 THOP1

Set: CRCGN008_HEPG2_24H:G22
c.i. acid orange 10 5.02 um perturbation at 24 h in HEPG2 (Carcinogenome)
